Organism: Homo sapiens
Source: Harmonizome dataset Tahoe Therapeutics Tahoe 100M Perturbation Atlas
Set type: drug perturbation
Association: gene-drug perturbation associations by differential expression of gene following drug perturbation
Measurement: gene expression by RNA-seq

Increased expression (100):
- SPARC (secreted protein acidic and cysteine rich)
- TRIO (trio Rho guanine nucleotide exchange factor)
- NAV1 (neuron navigator 1)
- COL5A1 (collagen type V alpha 1 chain)
- CDH13 (cadherin 13)
- CD44 (CD44 molecule (IN blood group))
- POTEF (POTE ankyrin domain family member F)
- FLNA (filamin A)
- LOC112694756 (uncharaterized LOC112694756)
- PODXL (podocalyxin like)
- MAP1B (microtubule associated protein 1B)
- HSP90AB1 (heat shock protein 90 alpha family class B member 1)
- ABL2 (ABL proto-oncogene 2, non-receptor tyrosine kinase)
- MAP4K4 (mitogen-activated protein kinase kinase kinase kinase 4)
- SEPTIN9 (septin 9)
- MYH9 (myosin heavy chain 9)
- ASPH (aspartate beta-hydroxylase)
- TIMP2 (TIMP metallopeptidase inhibitor 2)
- ITGA3 (integrin subunit alpha 3)
- RUNX1 (RUNX family transcription factor 1)
- PKM (pyruvate kinase M1/2)
- FSTL1 (follistatin like 1)
- HSP90AA1 (heat shock protein 90 alpha family class A member 1)
- MACF1 (microtubule actin crosslinking factor 1)
- ANKRD11 (ankyrin repeat domain 11)
- LAMC1 (laminin subunit gamma 1)
- SLC39A11 (solute carrier family 39 member 11)
- AHNAK (AHNAK nucleoprotein)
- MSN (moesin)
- TPM3 (tropomyosin 3)
- EGFR (epidermal growth factor receptor)
- MBNL1 (muscleblind like splicing regulator 1)
- KCNQ5 (potassium voltage-gated channel subfamily Q member 5)
- HNRNPA2B1 (heterogeneous nuclear ribonucleoprotein A2/B1)
- EFNA5 (ephrin A5)
- PLXNA2 (plexin A2)
- PALM2AKAP2 (PALM2 and AKAP2 fusion)
- PTPN14 (protein tyrosine phosphatase non-receptor type 14)
- MYOF (myoferlin)
- VCL (vinculin)
- ZC3HAV1 (zinc finger CCCH-type containing, antiviral 1)
- HDAC9 (histone deacetylase 9)
- PLEC (plectin)
- TEAD1 (TEA domain transcription factor 1)
- S100A10 (S100 calcium binding protein A10)
- SIPA1L3 (signal induced proliferation associated 1 like 3)
- NUCKS1 (nuclear casein kinase and cyclin dependent kinase substrate 1)
- FLNB (filamin B)
- PLOD2 (procollagen-lysine,2-oxoglutarate 5-dioxygenase 2)
- CD59 (CD59 molecule (CD59 blood group))
- SPTBN1 (spectrin beta, non-erythrocytic 1)
- LDHA (lactate dehydrogenase A)
- MPRIP (myosin phosphatase Rho interacting protein)
- CYTH3 (cytohesin 3)
- APP (amyloid beta precursor protein)
- CENPF (centromere protein F)
- FNDC3B (fibronectin type III domain containing 3B)
- PBX3 (PBX homeobox 3)
- DGKG (diacylglycerol kinase gamma)
- FN1 (fibronectin 1)
- LHFPL2 (LHFPL tetraspan subfamily member 2)
- TMSB4X (thymosin beta 4 X-linked)
- CRIM1 (cysteine rich transmembrane BMP regulator 1)
- RNF213 (ring finger protein 213)
- AGAP1 (ArfGAP with GTPase domain, ankyrin repeat and PH domain 1)
- SMAD3 (SMAD family member 3)
- CACNA2D3 (calcium voltage-gated channel auxiliary subunit alpha2delta 3)
- PPIA (peptidylprolyl isomerase A)
- ZSWIM6 (zinc finger SWIM-type containing 6)
- EEF2 (eukaryotic translation elongation factor 2)
- MB21D2 (Mab-21 domain containing 2)
- DOCK5 (dedicator of cytokinesis 5)
- CDK6 (cyclin dependent kinase 6)
- TUBB4B (tubulin beta 4B class IVb)
- LRRFIP1 (LRR binding FLII interacting protein 1)
- SPTAN1 (spectrin alpha, non-erythrocytic 1)
- PICALM (phosphatidylinositol binding clathrin assembly protein)
- CUX1 (cut like homeobox 1)
- CTNNA1 (catenin alpha 1)
- TFPI (tissue factor pathway inhibitor)
- KIAA1549L (KIAA1549 like)
- SMC4 (structural maintenance of chromosomes 4)
- EIF4G2 (eukaryotic translation initiation factor 4 gamma 2)
- GSE1 (Gse1 coiled-coil protein)
- SMYD3 (SET and MYND domain containing 3)
- NCOR2 (nuclear receptor corepressor 2)
- RRM2 (ribonucleotide reductase regulatory subunit M2)
- DST (dystonin)
- NCKAP1 (NCK associated protein 1)
- CSNK1A1 (casein kinase 1 alpha 1)
- WWTR1 (WW domain containing transcription regulator 1)
- COL4A2 (collagen type IV alpha 2 chain)
- PRSS23 (serine protease 23)
- GLIS3 (GLIS family zinc finger 3)
- DCLK2 (doublecortin like kinase 2)
- CCND1 (cyclin D1)
- IGF2BP2 (insulin like growth factor 2 mRNA binding protein 2)
- FNIP2 (folliculin interacting protein 2)
- UHMK1 (U2AF homology motif kinase 1)
- ITGA2 (integrin subunit alpha 2)

Decreased expression (100):
IGFBP3, HSPA5, TMSB10, AKAP12, FBN1, DLG1, HSP90B1, COL1A2, VIM, HLA-B, LOXL2, SERPINE1, SERPINE2, SOD2, SCD, PTMA, NDRG1, THBS2, COL8A1, ZBTB20, P4HA2, ARL15, KCNMA1, CANX, S100A6,
FTH1, STC1, HLA-E, LMAN1, SLC5A3, GULP1, ARL4C, MXI1, GARS1, KDM3A, LOX, FRMD5, INSIG1, GOLGA4, PRRX1, ADAMTS6, CD99, SH3BP5, RBMS3, IRF2BP2, ELL2, DPYSL3, P4HA1, PSD3, ANKIB1,
MRPS6, EIF1, LINGO2, ZFP36L1, RNF168, NFKBIZ, WSB1, NAMPT, TMOD1, IL1RAP, MEIS2, FTL, LRRC49, CCL5, WDFY1, MT2A, SUCNR1, IFITM1, KLF7, NGLY1, SBF2, MMP12, RAB1A, RPL35A, AUTS2,
BTG1, GPC6, EGR1, SLFN5, PLAUR, RRBP1, CD109, EPAS1, ESYT2, SYT1, IFIH1, CYLD, MAP4, S100A9, MARCHF6, WTAP, TMTC2, BHLHE40, SLC25A37, ID1, APBB2, TM4SF1, ARHGAP5, KMT2C, ANK2

Gene list: Lidocaine (hydrochloride)_A-172
Lidocaine (hydrochloride) perturbation in A-172 cell line (Tahoe Therapeutics)
